Gene set: AE-84-YK54_0.01uM
Species: Homo sapiens
Database: Harmonizome dataset NIBR DRUG-seq U2OS MoA Box Gene Expression Profiles
Description: Dose=0.01uM (Novartis)
Set type: drug perturbation
Association: gene-drug perturbation associations by differential expression of gene following drug perturbation
Measurement: gene expression by RNA-seq

Increased expression (3):
- VAPA (VAMP associated protein A)
- COL12A1 (collagen type XII alpha 1 chain)
- RPS16 (ribosomal protein S16)

Decreased expression (1):
- ZNF528 (zinc finger protein 528)
